Organism: Homo sapiens
Source: Enrichr library LINCS L1000 Chem Pert
Set type: genes differentially expressed after treatment with a drug or compound
Resource: https://clue.io/

Up-regulated or higher (55):
- AGR2 (anterior gradient 2, protein disulphide isomerase family member)
- ANK3 (ankyrin 3)
- APOD (apolipoprotein D)
- ASS1 (argininosuccinate synthase 1)
- BCL11A (BCL11 transcription factor A)
- C1RL (complement C1r subcomponent like)
- CALML5 (calmodulin like 5)
- CD55 (CD55 molecule (Cromer blood group))
- CDKN2A (cyclin dependent kinase inhibitor 2A)
- CHI3L1 (chitinase 3 like 1)
- CHL1 (cell adhesion molecule L1 like)
- CIAO3 (cytosolic iron-sulfur assembly component 3)
- CLDN18 (claudin 18)
- CLEC11A (C-type lectin domain containing 11A)
- CTSA (cathepsin A)
- CTSH (cathepsin H)
- DEPTOR (DEP domain containing MTOR interacting protein)
- DLK1 (delta like non-canonical Notch ligand 1)
- DUSP6 (dual specificity phosphatase 6)
- EDN3 (endothelin 3)
- ETV1 (ETS variant transcription factor 1)
- FEZ2 (fasciculation and elongation protein zeta 2)
- FOXO4 (forkhead box O4)
- FRAT1 (FRAT regulator of Wnt signaling pathway 1)
- GPC3 (glypican 3)
- GSN (gelsolin)
- HPGD (15-hydroxyprostaglandin dehydrogenase)
- HSPA2 (heat shock protein family A (Hsp70) member 2)
- IFI6 (interferon alpha inducible protein 6)
- IGFBP2 (insulin like growth factor binding protein 2)
- KBTBD11 (kelch repeat and BTB domain containing 11)
- LGALS3BP (galectin 3 binding protein)
- MAP7 (microtubule associated protein 7)
- MLPH (melanophilin)
- MTUS1 (microtubule associated scaffold protein 1)
- OBSL1 (obscurin like cytoskeletal adaptor 1)
- P4HTM (prolyl 4-hydroxylase, transmembrane)
- PAPSS2 (3'-phosphoadenosine 5'-phosphosulfate synthase 2)
- PRUNE2 (prune homolog 2 with BCH domain)
- RAB25 (RAB25, member RAS oncogene family)
- SEL1L3 (SEL1L family member 3)
- SFTPA2 (surfactant protein A2)
- SFTPB (surfactant protein B)
- SFTPC (surfactant protein C)
- SLC1A1 (solute carrier family 1 member 1)
- SORL1 (sortilin related receptor 1)
- SPP1 (secreted phosphoprotein 1)
- STAR (steroidogenic acute regulatory protein)
- SYNM (synemin)
- TFAP2C (transcription factor AP-2 gamma)
- TFPI (tissue factor pathway inhibitor)
- TNFRSF21 (TNF receptor superfamily member 21)
- TSC22D1 (TSC22 domain family member 1)
- TSPAN8 (tetraspanin 8)
- USP6NL (USP6 N-terminal like)

Down-regulated or lower (55):
CSRP2, ETS1, SLC16A3, TGFBI, LRRC17, FHL1, CA12, HBB, LST1, TUBB6, LGALS1, REG1A, PTHLH, CXCL9, TAGLN2, CBR3, GLIPR1, UCHL1, CASP1, MN1, TRBC1, REG3A, TRD, EMP3, TYROBP,
LGALS3, GBP1, ADIRF, CD24, AP1S2, TRDV3, GPM6B, NKG7, VCAN, GNG11, FXYD5, SFN, THBS1, CCL4, IGFBP3, DIO2, EPAS1, ARL4C, TMSB15A, FSTL1, RELB, SESN1, TNFAIP6, CDH2, PEA15,
MAFB, SLC7A5, FKBP1B, ZFP36L1, MT1E

Gene list: LJP005 PC3 24H-dasatinib-0.37
